# CPC014 ASC 24H-ei-346-10.0

Organism: Homo sapiens
Source: Enrichr library LINCS L1000 Chem Pert
Set type: genes differentially expressed after treatment with a drug or compound
Resource: https://clue.io/

Up-regulated or higher (85):
CDHR1, CPED1, SLC27A3, SPEN, DOCK6, PCDH7, MPC2, RFX1, STIMATE, DNMT3L, ABRAXAS2, AKR1C2, MAIP1, KIF15, PKP3, PRLH, RPS6, DDX28, OXSR1, ARHGAP35, CELSR3, PCK2, CCL25, ALG8, HDGFL3,
HK1, CDK5, AGGF1, PPIA, SLC3A2, ABCC1, SMC1A, VEGFD, CAV1, EN1, ITGB2, GRIK1, C5, ERBIN, ENTREP3, ASRGL1, KHDC4, ADARB2, MBD3, ERLIN1, CBFA2T3, CHEK1, NFKB2, ARID1A, GAS1,
CTSB, CDK5R1, ITGA8, LILRB3, ARHGAP33, GTSE1, RGS5, GUF1, EPN2, EPOR, ACTN2, LMX1B, CCP110, PPFIBP2, KLHL21, CACNA1D, ALMS1, CAV2, GTF3C1, LPAR2, NTRK2, CORO1A, DSE, USP7, DYRK1B,
MBOAT7, SLC29A1, CTRB2, ADAM18, ICAM1, UCP3, FUS, CHEK2, CD209, VIPAS39

Down-regulated or lower (188):
AAGAB, ABCC6, ABCC8, ABCF3, ACAA2, ADAM17, ADAR, ADCK2, ADGRB3, ADRB2, ADRB3, AFF1, AHCYL2, AKAP1, AKAP10, AKIRIN2-AS1, AKT1, ALDH6A1, ALOX5AP, AP4E1, APC2, APOBEC3A, ARID3B, ASAP2, ASAP3,
ASB8, ATF4, ATP13A3, ATP5MJ, ATP6V0C, ATP9A, ATXN2, AURKA, BAD, BBS10, BCL6, BCLAF1, BCR, BFAR, BLCAP, BMP3, BTD, C11orf71, C14orf93, CA4, CALML4, CALY, CARD10, CASKIN2, CBFA2T2,
CCDC59, CCL18, CCL5, CCL8, CCNC, CD7, CDC14B, CDKN2D, CENPC, CEP170, CEP68, CEP97, CFAP410, CGREF1, CHD7, CHML, CHN2, CHRNA4, CHRNG, CIAPIN1, CILP, CIZ1, CLCNKB, CLN3, CLTA,
CLU, COPZ1, CPNE6, CRK, CTNNA1, CTSE, CYP1A1, DCAF8, DDX27, DEFB1, DENR, DLEC1, DNAJC22, DSP, DTNB, EEF1D, EHMT1, EIF3K, ELAVL4, ELK4, EML3, ENOX2, ENSA, EPS8, ESRRA,
EXOC2, FAM149A, FAM182B, FGA, FGFR1, FLJ42627, G3BP2, GABRR2, GATA2, GFAP, GJB5, GP2, GPRASP3, GRN, GTF3C2, H2BC4, HAGH, HPGDS, ICAM3, IDH3A, IFT81, IKBKB, IKBKE, ITGB3, ITGB3BP,
KAT7, KERA, KHDRBS3, KIT, KYAT3, MACF1, MAPKBP1, MFSD1, MIA2, MUC1, MYL9, NPBWR2, NPHP4, NPRL2, NPRL3, NR2F6, NRF1, NRSN2, NRTN, NUP133, P2RY14, P2RY2, PDGFRA, PECR, PIGB,
PMM2, PMP22, PMPCA, PNLIPRP2, POP4, PRCP, PRKACA, PRPF18, PRY, PSTPIP1, PTN, RAB27A, RAD51B, RBCK1, RBM48, RBM6, RNMT, RPL39L, SBSPON, SDHB, SEC63, SH3BP5, SLC5A6, SMNDC1, SOS2,
SPP1, ST3GAL6, STAT5B, TBL1Y, TDRD3, TENT4A, TEX41, TIMM17B, TMEM80, ULK2, WSB1, ZC2HC1C, ZNF10
